Set: LJP009 HEPG2 24H-saracatinib-10
Species: Homo sapiens
Database: Enrichr library LINCS L1000 Chem Pert
Set type: genes differentially expressed after treatment with a drug or compound
Resource: https://clue.io/

Up-regulated or higher (120):
ABHD4, ADD3, ADGRF5, AMFR, AOX1, APOBEC3G, APOE, ASAH1, BBLN, C1orf54, CCL8, CDH11, CDKN1C, CHI3L1, CLEC2B, CLU, COL1A2, COL3A1, COL5A2, COL6A3, COLEC12, CREG1, CRTAP, CXCL10, CXCL13,
CYBRD1, CYP26A1, DAB2, DRAP1, EFHD1, ENPEP, FCGR1BP, FGF13, FLOT1, FMO2, GAA, GALNT12, GBP1, GM2A, GNAI2, GPNMB, GSTP1, GUK1, HLA-DQA1, HMG20B, HOMER2, IDS, IFITM1, IFITM2, IFT57,
IL2RB, ITGB5, ITGBL1, ITPR1, KCNJ2, KCNMA1, LAMP2, LDOC1, LRP10, LSR, LTBP1, LY96, MAN2B1, MAN2B2, MDFIC, MFAP2, MME, MSN, MT1H, MT1X, MTA1, MXI1, NDUFA1, NEBL, NIBAN1,
NUP210, NUPR1, OGFOD3, OS9, PDGFRA, PGGHG, PIGT, PLAAT4, POMGNT1, PPIE, PPT1, PROS1, PTGS1, QSOX1, RARRES1, RGS1, RRAGD, SCD5, SCP2, SCPEP1, SERPINA1, SERPINE1, SERPING1, SH3GLB2, SLC67A1,
SPINT2, STC1, SUCLG2, TBC1D9B, TMED3, TMEM106C, TMEM109, TMSB15A, TNFSF10, TOMM34, TPP1, TRIL, TSPAN4, TSPO, TUSC3, VIM, WARS1, WDTC1, WIF1, ZSCAN18

Down-regulated or lower (124):
ATP1B1 LOC100505650 USP7 SMAD7 MYC MED17 TGFBR2 MKKS BAZ1A CHEK2 TMEM70 SRSF1 RFC3 RDX NFIL3 TXLNA CCNA2 PBK TBP RNF38 TCP1 IVNS1ABP ABCE1 SLC16A3 CCL20
MREG KPNA2 SFPQ XBP1 RBP4 MYBPC1 TSPAN13 CDKN1B NUP62 AKR1C1 TUBB2A NGDN HSPH1 RAN RPS6KA3 GLRX UBE2C MCAM GSPT2 PPP2R3C CASP7 DLK1 DDX39A CLTC LTF
ADGRG6 SYNCRIP ASS1 FASTKD5 LBR ARG1 ID1 GINS1 HMGCS1 JCHAIN GTPBP4 MELK SERPINB2 CDC42EP4 FERMT1 FABP5 SEC24B HSD17B2 CDC20 NXN EIF4A3 DNAJA1 SFN TIMM9 SNRPB2
HMGB2 UQCRFS1 PRNP RAE1 HSPA8 TF TUBB4B SMAD1 HMOX1 NOP56 PCNA SORL1 TFB2M PRP4K ID2 SEC23B DNAJB1 PLK1 ASF1A KLF10 TUBB3 OPN3 NFKBIA CHORDC1 SOX4
TOP2A CSE1L MRPL15 IGL KRT23 CEBPA MOB4 SLC38A2 CKS2 MARCKS CSTF1 GRWD1 KLK11 ABCB1 CCNB2 GLOD4 PARP2 AKR1C2 DHRS2 MSMB S100P IDI1 CD24 CDK1
